# GALR2 FBS

Organism: Homo sapiens
Source: Enrichr library LINCS L1000 Chem Pert Consensus Sigs
Set type: genes differentially expressed after treatment with a drug or compound
Resource: https://maayanlab.cloud/sigcom-lincs/#/Download

Up-regulated or higher (249):
A2M ACAT2 ACOT7 ACP5 ACSL1 ADGRF5 ADIPOQ AKAP12 AKR1C3 ALDH1A3 ALOX5 ANPEP ANXA10 APOD APOLD1 AQP9 ARPC1A ASL ATP6V1C1 ATP6V1E1 BANK1 BEX4 BHLHE41 BIRC3 CA2
CACYBP CAMK2N1 CAPN3 CAT CCDC86 CCL20 CCNE1 CCNG1 CD1C CD320 CD36 CDA CDC123 CDC45 CDH3 CDK2AP1 CERK CHI3L1 CHODL CHST12 CITED1 CKLF CKS2 CLEC4A CLEC7A
COL15A1 COL9A3 COLEC12 COQ8A CPVL CTSC CXCL8 CYP51A1 DCT DDA1 DDX39A DDX42 DHRS3 DHX40 DLK1 DNAJC15 EFNB2 ELOVL2 EMP3 ENOPH1 ENPP2 ETFB F13A1 F2RL1 FAM171A1
FAS FCER1A FDFT1 FGR FIS1 FKBP1B FLT1 FRZB G0S2 G6PD GABRE GALNT12 GAS7 GDF15 GFPT1 GLRX2 GPC3 GPRC5B GPX2 GPX3 GSTT1 GTPBP4 GUCY1A1 GZMA HACD3
HHEX HIRA HK2 HSPA14 IARS2 ICAM2 IDI1 IFI6 IGF2BP3 IGFBP5 IGSF6 IL13RA2 IL1R1 IL1R2 IL1RN IPO13 IRS2 ISG15 ISOC1 ISYNA1 ITGAE ITGAM ITGB1BP1 ITPKB IVNS1ABP
KAZN KLHL24 KLK6 KPNA2 L1CAM LAGE3 LGALS3BP LIPE LITAF LPAR1 LTF MAFF MAGEB2 MAN1C1 MBOAT7 MBP MCOLN1 MDK MMP1 MMP9 MNDA MPHOSPH8 MT1E MXRA8 MYBL1
NADK NAMPT NCF2 NES NID2 NMB NPTX2 NSDHL NTAN1 NUSAP1 OPHN1 OPN3 P2RX5 PCNA PCOLCE PDIA3 PEG10 PEG3 PFN2 PGD PGF PHLDA2 PKIA PLA2G2A PLEKHB2
PLIN1 PLIN3 PLXNC1 PNPLA6 PPARG PPIF PRKAR2B PROM1 PRPF18 PTGS2 PTP4A2 PTRH2 PXN RAB40B RAD23B RAP1GAP RCBTB1 RGCC RHOH RNF125 RNF128 RNF144A RNPS1 RPP38 RRAGC
RRAGD RRM2 RRS1 S100A4 SCD5 SCML1 SCRN1 SELENOF SERINC5 SGCE SLC25A13 SLC25A46 SLC27A3 SLC2A6 SLC6A8 SMURF2 SNAP23 SNX10 SOD2 SPINK1 SPINK2 STAM SUPV3L1 SVIL TACSTD2
TAX1BP3 TIMM17A TJP2 TKT TMPRSS3 TMX4 TPM4 TRAM1 TRAPPC3 TRIB2 TSC22D1 TSPAN8 TUBA1A TUBB2A TWIST1 TYRO3 UBR7 UCHL1 UPP1 VAMP3 VAMP7 VDAC1 VDAC3 ZNF91

Down-regulated or lower (245):
ABHD6, ACOX2, ACSL5, ADAMDEC1, ADGRG6, AGR2, AGT, AHNAK2, AIM2, ALPP, AMIGO2, AMOTL2, ANOS1, APH1A, AQP3, ARHGAP5, ASCL1, AUTS2, AXL, AZU1, BAZ1A, BCHE, BDH2, BIRC5, BTG1,
CA12, CACNA2D3, CALML3, CD4, CDC42EP3, CDKN1B, CDYL, CEACAM5, CERS6, CFD, CHGB, CLOCK, COL2A1, CPS1, CRABP2, CRIP1, CST1, CST3, CSTA, CTSO, CTSZ, CUX1, CX3CR1, CXCL14, CYP2A6,
DEFA5, DEFA6, DENND1B, DERA, DKK1, DST, EAPP, ECH1, EEF1D, EFEMP1, EHD3, EIF2S3, EMP2, ENAH, ENTPD4, EPHA3, ESR1, FASTKD5, FBXO11, FCN3, FERMT2, FGB, FGG, FLRT3, FSTL1,
FZD10, GAD1, GALNT10, GGNBP2, GMDS, GOLPH3L, GPC4, GPHN, GPR87, GPX7, GREM1, GRHPR, GRIA1, GSTZ1, HAL, HAPLN1, HMGCS2, HMGN3, HOXA5, HS2ST1, HSPA1A, HSPB8, ID1, ID2, ID3,
ID4, IFITM1, IGFBP2, IL13RA1, IL15, ILK, INPP4A, IRF8, ISG20, KBTBD11, KCNE4, KCTD5, KIAA0753, KLHDC2, KRAS, KRCC1, KRT13, KRT15, KRT5, LEPR, LIG1, LIMCH1, LTBP1, LTBP3, MAFB,
MARCKS, MATN2, MDFIC, MED1, MFAP3L, MFHAS1, MICAL2, MNAT1, MPO, MTA1, MYO6, NAT1, NAT2, NAV2, NDNF, NENF, NFKBIA, NOP53, NOVA1, NR3C1, NUDT9, NUP210, NUPR1, OLFML3, OLIG2,
OLR1, P3H2, P4HB, PAN2, PAPSS2, PCK2, PCLO, PCSK1, PDLIM1, PDZK1, PFDN5, PIGK, PIP, PITX1, PKP4, PLAC8, PPM1H, PPP1R12A, PPP1R3C, PRTN3, PTPRD, PXDC1, PXDN, PXMP2, RAB21,
RALGAPA1, RASL11B, RBBP8, RBP1, RCAN1, RCN1, REV1, RPL29, RPRD1A, RPS26, RREB1, RXYLT1, S100A2, S100A8, S100A9, SAMD4A, SCNN1A, SEL1L3, SEMA5A, SERPINI1, SLC15A2, SLC1A1, SLC22A4, SLC24A3, SLC27A2,
SLC30A1, SLC38A1, SLC7A5, SLITRK5, SMAD6, SNAP25, SNX11, SP3, SPAG4, SPRR1A, SPRR1B, SPRR3, SQOR, SRGN, STC2, STK26, STK38L, STYXL1, SULF1, SYT17, TBC1D8, TENT5A, TFPI2, TK1, TMED2,
TMEM14A, TMEM45A, TPBG, TPD52L1, TPM2, TRPC1, TRPS1, TSPAN13, TUG1, TXNDC9, UBE3C, UGT2B28, USP7, VAMP8, VAV3, WIF1, XPO7, YES1, ZFC3H1, ZMYM2
